# CPC019 MCF7 6H-BRD-K93127801-10.0

Organism: Homo sapiens
Source: Enrichr library LINCS L1000 Chem Pert
Set type: genes differentially expressed after treatment with a drug or compound
Resource: https://clue.io/

Up-regulated or higher (65):
- ABL1 (ABL proto-oncogene 1, non-receptor tyrosine kinase)
- ADCY9 (adenylate cyclase 9)
- ADGRG1 (adhesion G protein-coupled receptor G1)
- ALPG (alkaline phosphatase, germ cell)
- ANXA2P2 (annexin A2 pseudogene 2)
- ARHGAP33 (Rho GTPase activating protein 33)
- ARID4B (AT-rich interaction domain 4B)
- AURKA (aurora kinase A)
- BCR (BCR activator of RhoGEF and GTPase)
- CDC20 (cell division cycle 20)
- CENPC (centromere protein C)
- CEP68 (centrosomal protein 68)
- CHAC1 (ChaC glutathione specific gamma-glutamylcyclotransferase 1)
- CLCNKB (chloride voltage-gated channel Kb)
- CLEC7A (C-type lectin domain containing 7A)
- CLU (clusterin)
- COCH (cochlin)
- CYLD (CYLD lysine 63 deubiquitinase)
- DKFZP434A062 (uncharacterized LOC26102)
- ECD (ecdysoneless cell cycle regulator)
- EFNB2 (ephrin B2)
- EIF5A (eukaryotic translation initiation factor 5A)
- ENSA (endosulfine alpha)
- ERG (ETS transcription factor ERG)
- ERG28 (ergosterol biosynthesis 28 homolog)
- FGA (fibrinogen alpha chain)
- FSHB (follicle stimulating hormone subunit beta)
- GOLGA2 (golgin A2)
- GPRASP3 (G protein-coupled receptor associated sorting protein family member 3)
- HACL2 (2-hydroxyacyl-CoA lyase 2)
- HBB (hemoglobin subunit beta)
- HGD (homogentisate 1,2-dioxygenase)
- HMGA2 (high mobility group AT-hook 2)
- HMOX1 (heme oxygenase 1)
- HOXD3 (homeobox D3)
- HSPH1 (heat shock protein family H (Hsp110) member 1)
- HUS1 (HUS1 checkpoint clamp component)
- IDS (iduronate 2-sulfatase)
- IGF1R (insulin like growth factor 1 receptor)
- INTS9 (integrator complex subunit 9)
- ITGA4 (integrin subunit alpha 4)
- KAT8 (lysine acetyltransferase 8)
- LHX1 (LIM homeobox 1)
- MELK (maternal embryonic leucine zipper kinase)
- MIA2 (MIA SH3 domain ER export factor 2)
- MLEC (malectin)
- NCK1 (NCK adaptor protein 1)
- NCR1 (natural cytotoxicity triggering receptor 1)
- NR2E3 (nuclear receptor subfamily 2 group E member 3)
- NRG1 (neuregulin 1)
- POLR2I (RNA polymerase II subunit I)
- PRKCI (protein kinase C iota)
- PRY (PTPN13 like Y-linked)
- PTK2B (protein tyrosine kinase 2 beta)
- PVR (PVR cell adhesion molecule)
- PYGL (glycogen phosphorylase L)
- RELB (RELB proto-oncogene, NF-kB subunit)
- SYNRG (synergin gamma)
- TAOK2 (TAO kinase 2)
- TCF20 (transcription factor 20)
- ZNF629 (zinc finger protein 629)
- ZNF821 (zinc finger protein 821)
- ZNF83 (zinc finger protein 83)
- ZNF862 (zinc finger protein 862)
- ZWINT (ZW10 interacting kinetochore protein)

Down-regulated or lower (26):
ABCC3 ABCC6 AKT3 AMDHD2 AP1M2 AVEN B3GNT1 CSF2RA EGFR GNA11 GOLPH3L IDE LPGAT1 MCOLN1 NMT1 NPR2 RRP1B SPDL1 TRAPPC3 ZNF783 ZNF79 ZNF839 ZNHIT2 ZNHIT6 ZSCAN12
ZYX
